Organism: Homo sapiens
Source: Enrichr library LINCS L1000 Chem Pert
Set type: genes differentially expressed after treatment with a drug or compound
Resource: https://clue.io/

Up-regulated or higher (126):
PLOD2, CIB2, PLSCR2, PLP1, DECR2, SRPK3, POP5, CA6, CALY, SLC30A10, CCNA2, PTMA, ACAA2, SOD2, RFPL2, USP22, ATP6V0E1, PSMF1, RPS6KB1, DYRK4, CTRB2, PPP1R14B, DPF2, HMG20B, HMOX2,
PLTP, CARTPT, SERPINB3, DOCK1, C1orf54, HNRNPH2, BNIP3L, INO80B, APLNR, ARHGAP19, HOXC5, CD40, HSPA1L, AGFG2, CHM, FMO5, SPINK2, ORC1, POLR3F, CALCRL, ATN1, PODXL, ARF3, SLC38A6, RASGRP2,
INTS9, VPS26C, PLXNB1, CDK2AP1, SRCAP, LAMB4, IPO7, CRBN, SLC38A7, HMBS, CYP2A7P1, IDUA, SRC, EDA2R, DUT, DRD2, SPPL2B, CCDC30, SRGN, SLC22A1, PTPN21, SLC3A2, PPP1R12B, CCND2, RNASEH2A,
HSPA13, TRPM3, PLS3, TMT1A, PLXDC1, TM2D3, PLVAP, PRPF18, AFF1, RIMS2, IMPG1, RFX1, TGFB3, SLC29A1, SIKE1, GNAI3, LDB3, OR10J1, RPL37, IL6ST, MRPL15, PPP2R5D, PRX, RAD50, PLSCR4,
ZKSCAN4, EIF3A, ANGPT2, PCLAF, BCL7C, KCNK7, PLXNA1, SPN, SSTR3, C6orf62, ERC2, FEZ1, CRX, HNRNPDL, ITPR1, SLC35E1, RPL18, RPL31, CLASP2, PGAM1, SQLE, MYCBP2, ATP6V0A1, TAF1A, CCL21,
NQO2

Down-regulated or lower (145):
AAK1, ABCD1, ACO2, ACSBG1, ACTB, ADAMTS12, ALDH6A1, ALPK1, APC, APOL3, APOL5, APRT, ARHGAP33, ASB4, ATG4B, ATP5MJ, ATP6V1A, ATXN2L, ATXN3, ATXN7L1, BBLN, BCAT1, BSDC1, C11orf58, C1QBP,
CA12, CAAP1, CACNA1D, CALM1, CALR, CASK, CASP6, CAT, CATSPERG, CCND2, CD24, CD55, CD69, CD84, CDC14A, CDYL, CEACAM3, CEP164, CEP68, CEP83, CES1, CES3, CGRRF1, CHD8, CHN2,
CIRBP, CIT, CLDN11, CLDN7, CLEC4A, CLIC1, CLN3, CLN8, CLTA, CLU, CMKLR1, CNOT4, COL11A2, COL6A1, COPE, CPS1, CPS1-IT1, CRHR2, CSN1S1, CSN2, CSTF2T, DCAF13, DIO1, DKK3, DNAH17,
DOCK6, DPYD, DRP2, EFNB1, EGFR, EHD2, EIF5A, EIF6, ELP5, ENSA, EPB41L1, EPHA3, ERAL1, ERP44, ESR1, ESRP2, EXOC2, EXTL3, FADS3, FAM186A, FGF18, GOLGB1, GPR85, GSTZ1, GZMA,
H3C11, HBB, HCN2, HCRTR2, HDHD5, HIF3A, ICMT, IDH2, IDH3G, IL22RA1, ITGB3BP, ITGB4, KXD1, LBR, LMF2, MBNL1, MEF2C, MIA2, MKNK1, NCK1, NET1, NRXN3, NTRK2, PDE4DIP, PDLIM1,
PMAIP1, PRKD2, PRR15L, REG1CP, RFC2, RTCB, RTF2, SLC35F6, SMNDC1, SOX4, SPDEF, SPR, TICAM1, TMEM74B, TNIP1, TOPBP1, UBE3B, USP7, ZBED8, ZNF79

Gene list: CPC004 HCC515 24H-erythrosine sodium-10.0
